LJP006 HEPG2 24H-gefitinib-3.33
Homo sapiens, Enrichr library LINCS L1000 Chem Pert

Set type: genes differentially expressed after treatment with a drug or compound
Resource: https://clue.io/

Up-regulated or higher (29):
- GSTA4 (glutathione S-transferase alpha 4)
- SATB1 (SATB homeobox 1)
- KDM5B (lysine demethylase 5B)
- CAST (calpastatin)
- CCL2 (C-C motif chemokine ligand 2)
- VSIG4 (V-set and immunoglobulin domain containing 4)
- PDCD4 (programmed cell death 4)
- ACSL1 (acyl-CoA synthetase long chain family member 1)
- HMOX1 (heme oxygenase 1)
- S100A8 (S100 calcium binding protein A8)
- ALDH6A1 (aldehyde dehydrogenase 6 family member A1)
- HMGCS2 (3-hydroxy-3-methylglutaryl-CoA synthase 2)
- TSKU (tsukushi, small leucine rich proteoglycan)
- LYST (lysosomal trafficking regulator)
- S100A9 (S100 calcium binding protein A9)
- LAMA3 (laminin subunit alpha 3)
- CD36 (CD36 molecule (CD36 blood group))
- SRGN (serglycin)
- ARMCX2 (armadillo repeat containing X-linked 2)
- PPFIBP2 (PPFIB scaffold protein 2)
- GLUL (glutamate-ammonia ligase)
- THEMIS2 (thymocyte selection associated family member 2)
- IMPA2 (inositol monophosphatase 2)
- KRT17 (keratin 17)
- CFD (complement factor D)
- HBB (hemoglobin subunit beta)
- PYCARD (PYD and CARD domain containing)
- TST (thiosulfate sulfurtransferase)
- CXCL14 (C-X-C motif chemokine ligand 14)

Down-regulated or lower (46):
- SERPINE1 (serpin family E member 1)
- MEIS2 (Meis homeobox 2)
- ODC1 (ornithine decarboxylase 1)
- KRT19 (keratin 19)
- SPARC (secreted protein acidic and cysteine rich)
- COL11A1 (collagen type XI alpha 1 chain)
- CADM1 (cell adhesion molecule 1)
- SOX4 (SRY-box transcription factor 4)
- DDAH1 (dimethylarginine dimethylaminohydrolase 1)
- MT1H (metallothionein 1H)
- LOX (lysyl oxidase)
- ENO2 (enolase 2)
- EBNA1BP2 (EBNA1 binding protein 2)
- THBS2 (thrombospondin 2)
- RPIA (ribose 5-phosphate isomerase A)
- RAPGEF5 (Rap guanine nucleotide exchange factor 5)
- PAM (peptidylglycine alpha-amidating monooxygenase)
- FHL2 (four and a half LIM domains 2)
- INPP1 (inositol polyphosphate-1-phosphatase)
- MAFF (MAF bZIP transcription factor F)
- CCN2 (cellular communication network factor 2)
- CDC20 (cell division cycle 20)
- DUSP6 (dual specificity phosphatase 6)
- CCN1 (cellular communication network factor 1)
- EPCAM (epithelial cell adhesion molecule)
- SDC2 (syndecan 2)
- MT1G (metallothionein 1G)
- TIMP1 (TIMP metallopeptidase inhibitor 1)
- DCLK1 (doublecortin like kinase 1)
- CALR (calreticulin)
- TOX (thymocyte selection associated high mobility group box)
- TM4SF1 (transmembrane 4 L six family member 1)
- DDX21 (DExD-box helicase 21)
- MT1E (metallothionein 1E)
- PHLDA2 (pleckstrin homology like domain family A member 2)
- IER3 (immediate early response 3)
- VCAN (versican)
- DNAJA3 (DnaJ heat shock protein family (Hsp40) member A3)
- MT1F (metallothionein 1F)
- NMU (neuromedin U)
- CYCS (cytochrome c, somatic)
- MT1X (metallothionein 1X)
- SLC2A3 (solute carrier family 2 member 3)
- KRT8 (keratin 8)
- HSD17B11 (hydroxysteroid 17-beta dehydrogenase 11)
- GLRX (glutaredoxin)
